Small H19X Kd Line GSE158462 1
Homo sapiens, Enrichr library RNAseq Automatic GEO Signatures Human

Study: GSE158462
Set type: genes differentially expressed between conditions of a GEO RNA-seq study

Up-regulated or higher (250):
ABCC1, AC090094.1, ACAA2, ADAMTS5, AIDA, AKR1B1, AMER1, AMPD2, AP1S1, AP3S1, ARL2, ARPC1B, ARPC5, ASMTL, ASPHD1, ASPNAT, ATP6V1D, B4GALNT3, CABLES2, CAP1, CARS2, CAVIN3, CBS, CCDC47, CD276,
CDH4, CDO1, CEBPA, CEBPD, CEMIP2, CEP20, CKAP4, CMTM6, COL1A1, COL4A2, COLEC12, CPD, CPLX1, CPZ, CREBL2, CREG1, CSNK1G2, CTTN, CYP1A1, DAAM1, DCTD, DDB1, DDX21, DKK3, DNPEP,
DPCD, DUSP3, EBNA1BP2, EEF1A2, EFCAB14, EFEMP1, ELFN1, EMILIN3, EPB41L1, ERMP1, EXOC5, EXTL3, FAM78A, FBLIM1, FBXO31, FBXO7, FERMT2, FGFR4, FGFRL1, FLOT1, FOSL1, FSTL1, FYCO1, FZD6, FZD8,
GALNT16, GAREM2, GFPT1, GLUL, GM2A, GNG10, GOLM1, GPKOW, GPRC5C, GPRIN1, GXYLT1, GYG2, GYPC, HEBP2, HIF1AN, HIPK1, HS3ST3A1, ICAM5, IFI30, IGF2BP2, IGSF8, IMP4, INPP5A, IPO4, IQCE,
ISOC1, JAK1, KCNG1, KCNJ12, KCNQ2, KDELR2, KIF26A, KLC3, KLHDC3, KLHL29, LAMP1, LAMTOR1, LARP1, LGI2, LOC102724560, LOXL4, LRFN1, LRP3, LRPAP1, LRRC3, LRRN2, LTBP2, MAF1, MANEAL, MAP1B,
MAPK8IP1, MAPKAPK3, MARCHF4, MARCHF8, MARCKS, MARK2, MEX3A, MFGE8, MFSD6, MIS18A, MMP15, MRFAP1, MXRA7, MYH14, MYH9, NECTIN1, NEK7, NKD1, NPTX1, NSA2, NSMF, NTN1, NUS1, NXPH4, ODF2,
OR2H2, OSTC, P2RX5, PDCD5, PEX5, PHGDH, PIP5K1A, PITPNM3, PLPPR3, POFUT2, POLE3, PPIB, PPP1R2, PPP2R2C, PRR14, PRR5, PRSS23, PTGFRN, PUDP, PUS1, PXDN, QSOX2, RAB11FIP4, RAB15, RAB5C,
RABEPK, RASL10B, RBPMS2, RIMS3, RIMS4, RNF130, RNF44, RP1-130H16.18, RP5-1187M17.10, RPIA, RPL6, RPS6KA4, RPS6KL1, RRBP1, RRP9, RSU1, S1PR2, SCN5A, SCPEP1, SDC2, SEL1L, SEMA4F, SGMS1, SLC16A1, SLC22A23,
SLC25A39, SLC2A3, SLC35B4, SLC35C1, SLC39A6, SLC5A6, SLC6A8, SLIT2, SLIT3, SMARCE1, SNAPC2, SNCB, SPIDR, SQLE, SRF, SRPRA, SSBP4, SSR1, STEAP3, STK40, SULF2, TAGLN, TBC1D22A, TEAD2, TGFBR1,
THBS2, THRA, TIMCC, TMED10, TMEM109, TMEM43, TP53I11, TRIM44, TSEN54, TSPAN17, TTC7B, UHMK1, UPP1, UROD, USP46, VASP, VLDLR, VMA22, VTI1B, WSB2, XPO7, YBX3, YES1, ZDHHC11B, ZNF853

Down-regulated or lower (250):
AC013461.1, ADAM19, ADGRG6, AFF4, AHI1, AHNAK, AHNAK2, AK4, AKAP5, AMOT, ANKRD40, ANXA6, APOBEC3B, ARAF, ARID1A, ARPC2, ASB1, ATP2B4, ATP5F1A, ATP6V1A, AXL, B2M, BAZ2A, BAZ2B, BCL2L1,
BNIP3L, BPNT1, BRME1, C12orf57, C3, C5orf24, CAND1, CASP2, CAV1, CBL, CCDC28A, CCND1, CCNG1, CD59, CDC23, CDC40, CDC42SE2, CDCA2, CDKN1A, CELSR3, CENPA, CEP44, CFAP97, CHP1, CLDN11,
CLINT1, CLIP2, CNOT11, COL5A1, COPS7A, COX15, CPEB4, CTC-295J13.3, CTDSP2, DAB2, DCP2, DDIT4, DDX6, DEPDC1, DGKA, DHCR24, DHRS2, DMAC2, DSG2, DZIP3, EIF4EBP2, ESCO2, EXTL2, FAM111A, FAM120B,
FAM167B, FBLN2, FKBP1A, FKBP5, FOXN3, FRS2, GALC, GCN1, GLP2R, GMFB, GNA12, GOLGA7, GOLIM4, GPSM3, GRPEL1, H1-2, H2BC12, H2BC5, H2BC8, H4C15, HK2, HLA-B, HOGA1, HOXA7, HOXC6,
HSPA2, ICE2, ILRUN, IPO8, ITGAX, ITPRID2, KIFC1, KPNA2, LAMB3, LANCL1, LIN7C, LOXL2, LPIN2, MAST2, MBOAT2, MCFD2, MCM3, MCRS1, MED14, MEPCE, MEST, MET, MGAT5, MGAT5B, MICB,
MICU2, MINDY2, MKNK2, MLLT11, MTHFD1, MXD1, NCAPG2, NCOA3, NDRG1, NDUFB5, NEMP1, NF1, NIPA1, NMT1, OSBPL3, OTOF, OTUD4, OXCT1, PABPC1, PAK2, PALS1, PANK3, PCDHGC3, PCLAF, PCYOX1,
PDCL, PDE4B, PEAK1, PEX19, PGM2L1, PGRMC1, PHC1, PHF20, PHLDB1, PIGM, PIGS, PLAT, PLCL2, PLS1, PNMA1, PNMA2, POLDIP2, POLR3D, PPP1R15B, PPP1R3C, PSIP1, PTPN11, PTPN9, PXMP4, RAB2B,
RAF1, RALBP1, RAP2B, RASGRF1, RBFOX2, RBL2, RBM8A, RBPJ, RLIM, RMND5A, RNF168, RNF41, RPRD1A, SAE1, SCNN1A, SEC23IP, SEMA3B, SEMA3C, SERBP1, SFN, SFT2D2, SFXN3, SGPP1, SIPA1L1, SKAP2,
SKP1, SLC24A1, SLC35A4, SLC35E1, SMIM14, SMIM30, SNCG, SPTLC2, SSR3, STARD4, SUMO2, SYBU, SYNJ2BP, SZRD1, TAB2, TAF9B, TCF19, TENM2, TFAP2A, THEM6, THY1, TIAM1, TJP2, TM9SF3, TMEM230,
TMEM245, TMEM40, TMT1A, TOB2, TOMM34, TOR1AIP1, TRANK1, TRAPPC10, TRIB3, TRIM25, TRIM26, TRIML2, TSEN15, UBE2J1, UBE2Q2, UNG, WARS2, WASF2, WDR37, WDR45B, YLPM1, ZFYVE9, ZNF772, ZNF788P, ZNFX1
